# CPC009 HEPG2 6H-BRD-K14788918-10.0

Organism: Homo sapiens
Source: Enrichr library LINCS L1000 Chem Pert
Set type: genes differentially expressed after treatment with a drug or compound
Resource: https://clue.io/

Up-regulated or higher (53):
- ERG (ETS transcription factor ERG)
- NR0B2 (nuclear receptor subfamily 0 group B member 2)
- ZNF132 (zinc finger protein 132)
- GADD45B (growth arrest and DNA damage inducible beta)
- IFT122 (intraflagellar transport 122)
- PLCE1 (phospholipase C epsilon 1)
- ESR1 (estrogen receptor 1)
- HEMK1 (HemK methyltransferase 1, mitochondrial release factors N(5)-glutamine)
- FAIM (Fas apoptotic inhibitory molecule)
- TCP11L1 (t-complex 11 like 1)
- TLCD3A (TLC domain containing 3A)
- RADX (RPA1 related single stranded DNA binding protein, X-linked)
- CCDC81 (coiled-coil domain containing 81)
- GRN (granulin precursor)
- RAB27A (RAB27A, member RAS oncogene family)
- ACO2 (aconitase 2)
- KIF5C (kinesin family member 5C)
- SLC5A6 (solute carrier family 5 member 6)
- PPP2R5A (protein phosphatase 2 regulatory subunit B'alpha)
- IFI44L (interferon induced protein 44 like)
- CASP1 (caspase 1)
- ACAA2 (acetyl-CoA acyltransferase 2)
- CTBP2 (C-terminal binding protein 2)
- IL27RA (interleukin 27 receptor subunit alpha)
- ID4 (inhibitor of DNA binding 4)
- PTK2B (protein tyrosine kinase 2 beta)
- OAS1 (2'-5'-oligoadenylate synthetase 1)
- NPRL3 (NPR3 like, GATOR1 complex subunit)
- NKAPD1 (NKAP domain containing 1)
- FLJ42627 (uncharacterized LOC645644)
- PPIB (peptidylprolyl isomerase B)
- ABHD4 (abhydrolase domain containing 4, N-acyl phospholipase B)
- GTF2H3 (general transcription factor IIH subunit 3)
- NACA (nascent polypeptide associated complex subunit alpha)
- IQCH (IQ motif containing H)
- CEP76 (centrosomal protein 76)
- PPID (peptidylprolyl isomerase D)
- ABCA4 (ATP binding cassette subfamily A member 4)
- SUB1 (SUB1 regulator of transcription)
- COL4A3 (collagen type IV alpha 3 chain)
- BIRC2 (baculoviral IAP repeat containing 2)
- ARHGAP19 (Rho GTPase activating protein 19)
- EIF3M (eukaryotic translation initiation factor 3 subunit M)
- FAH (fumarylacetoacetate hydrolase)
- ADH5 (alcohol dehydrogenase 5 (class III), chi polypeptide)
- CPD (carboxypeptidase D)
- AMIGO2 (adhesion molecule with Ig like domain 2)
- PTPN13 (protein tyrosine phosphatase non-receptor type 13)
- AASS (aminoadipate-semialdehyde synthase)
- ECE2 (endothelin converting enzyme 2)
- EHMT1 (euchromatic histone lysine methyltransferase 1)
- BRD3OS (BRD3 opposite strand)
- ERGIC3 (ERGIC and golgi 3)

Down-regulated or lower (28):
- AGL (amylo-alpha-1,6-glucosidase and 4-alpha-glucanotransferase)
- ARHGAP25 (Rho GTPase activating protein 25)
- ATG3 (autophagy related 3)
- ATG9A (autophagy related 9A)
- CDK13 (cyclin dependent kinase 13)
- CHGA (chromogranin A)
- CLTB (clathrin light chain B)
- CREB3L1 (cAMP responsive element binding protein 3 like 1)
- DAXX (death domain associated protein)
- EGLN1 (egl-9 family hypoxia inducible factor 1)
- ERBB3 (erb-b2 receptor tyrosine kinase 3)
- GPAA1 (glycosylphosphatidylinositol anchor attachment 1)
- GSTZ1 (glutathione S-transferase zeta 1)
- HEATR1 (HEAT repeat containing 1)
- IL6ST (interleukin 6 cytokine family signal transducer)
- IPPK (inositol-pentakisphosphate 2-kinase)
- JADE2 (jade family PHD finger 2)
- KRT19P2 (keratin 19 pseudogene 2)
- LHCGR (luteinizing hormone/choriogonadotropin receptor)
- MELK (maternal embryonic leucine zipper kinase)
- OXCT1 (3-oxoacid CoA-transferase 1)
- PAGR1 (PAXIP1 associated glutamate rich protein 1)
- PRSS23 (serine protease 23)
- PTPN6 (protein tyrosine phosphatase non-receptor type 6)
- QTGAL (queuosine-tRNA galactosyltransferase)
- SGF29 (SAGA complex associated factor 29)
- SNTB2 (syntrophin beta 2)
- YWHAE (tyrosine 3-monooxygenase/tryptophan 5-monooxygenase activation protein epsilon)
